# CPC006 THP1 6H-prostaglandin a1-1.0

Organism: Homo sapiens
Source: Enrichr library LINCS L1000 Chem Pert
Set type: genes differentially expressed after treatment with a drug or compound
Resource: https://clue.io/

Up-regulated or higher (78):
- RPS16 (ribosomal protein S16)
- ALDH3A1 (aldehyde dehydrogenase 3 family member A1)
- CEP68 (centrosomal protein 68)
- MYO10 (myosin X)
- CALU (calumenin)
- KDM6A (lysine demethylase 6A)
- EDA (ectodysplasin A)
- GNG5 (G protein subunit gamma 5)
- IGF1R (insulin like growth factor 1 receptor)
- APOA1 (apolipoprotein A1)
- IDUA (alpha-L-iduronidase)
- IFRD1 (interferon related developmental regulator 1)
- CAV1 (caveolin 1)
- C1QA (complement C1q A chain)
- ARHGAP35 (Rho GTPase activating protein 35)
- ZNHIT6 (zinc finger HIT-type containing 6)
- NVL (nuclear VCP like)
- HTR5A (5-hydroxytryptamine receptor 5A)
- IGFALS (insulin like growth factor binding protein acid labile subunit)
- IFT74 (intraflagellar transport 74)
- ENSA (endosulfine alpha)
- BAHCC1 (BAH domain and coiled-coil containing 1)
- NTRK2 (neurotrophic receptor tyrosine kinase 2)
- MIA2 (MIA SH3 domain ER export factor 2)
- NOC2L (NOC2 like nucleolar associated transcriptional repressor)
- GUF1 (GTP binding elongation factor GUF1)
- STUM (stum, mechanosensory transduction mediator homolog)
- ASCL1 (achaete-scute family bHLH transcription factor 1)
- CENPS (centromere protein S)
- CLDN7 (claudin 7)
- IL17RC (interleukin 17 receptor C)
- ZNF787 (zinc finger protein 787)
- CRB1 (crumbs cell polarity complex component 1)
- KDM5B (lysine demethylase 5B)
- BHLHE40 (basic helix-loop-helix family member e40)
- PTPRC (protein tyrosine phosphatase receptor type C)
- OR10J1 (olfactory receptor family 10 subfamily J member 1)
- PGGHG (protein-glucosylgalactosylhydroxylysine glucosidase)
- TCF21 (transcription factor 21)
- KAZN (kazrin, periplakin interacting protein)
- NFX1 (nuclear transcription factor, X-box binding 1)
- COCH (cochlin)
- DDX31 (DEAD-box helicase 31)
- BLVRB (biliverdin reductase B)
- CDC14B (cell division cycle 14B)
- ATP6V0A1 (ATPase H+ transporting V0 subunit a1)
- HNRNPH3 (heterogeneous nuclear ribonucleoprotein H3)
- ITM2B (integral membrane protein 2B)
- AFF1 (ALF transcription elongation factor 1)
- CAND1 (cullin associated and neddylation dissociated 1)
- ESR1 (estrogen receptor 1)
- CYP3A43 (cytochrome P450 family 3 subfamily A member 43)
- AASS (aminoadipate-semialdehyde synthase)
- SPAG1 (sperm associated antigen 1)
- PPP6R1 (protein phosphatase 6 regulatory subunit 1)
- EPS15 (epidermal growth factor receptor pathway substrate 15)
- TAF1D (TATA-box binding protein associated factor, RNA polymerase I subunit D)
- ATF1 (activating transcription factor 1)
- DHX9 (DExH-box helicase 9)
- NOX4 (NADPH oxidase 4)
- NEMP1 (nuclear envelope integral membrane protein 1)
- CHCHD7 (coiled-coil-helix-coiled-coil-helix domain containing 7)
- WSB1 (WD repeat and SOCS box containing 1)
- DKK3 (dickkopf Wnt signaling pathway inhibitor 3)
- CCND2 (cyclin D2)
- CLU (clusterin)
- CD36 (CD36 molecule (CD36 blood group))
- ATP2B3 (ATPase plasma membrane Ca2+ transporting 3)
- IQSEC3 (IQ motif and Sec7 domain ArfGEF 3)
- ENPP1 (ectonucleotide pyrophosphatase/phosphodiesterase 1)
- ID4 (inhibitor of DNA binding 4)
- ZCCHC24 (zinc finger CCHC-type containing 24)
- KNOP1 (lysine rich nucleolar protein 1)
- NPAS1 (neuronal PAS domain protein 1)
- RPAP1 (RNA polymerase II associated protein 1)
- OR1D2 (olfactory receptor family 1 subfamily D member 2)
- ODR4 (odr-4 GPCR localization factor homolog)
- ZNHIT2 (zinc finger HIT-type containing 2)

Down-regulated or lower (74):
ABHD2, ACOT7, ADGRE5, ADO, AGTR2, AIM2, AMPD3, APOC2, AQP9, ARID5A, ATG3, C19orf53, C6, CAPZB, CDK13, CEP135, CEP83, CFLAR, CHGA, CLTB, CMPK1, CNOT6, COBLL1, CPE, CPEB1,
CPNE3, CRIPT, CTNND1, CTTN, CYP1A1, DPP6, EAF2, EIF1, EML3, ERBB2, EXTL3, FAM13A, FBXO9, FCMR, FLNB, FN1, FOXA2, FOXO1, GAD1, GNA11, GNRHR, GRIN2C, HLA-B, IARS2, ICA1,
IKBKE, ITSN1, KLHL21, MACF1, NIPSNAP2, NRIP1, OLFML2B, PPIG, PRR16, PSMB10, PYGL, QTGAL, RAP1GAP, RB1, SCP2, SINHCAF, SKIC2, SQSTM1, TIMM9, TLE1, TMEM268, TSPAN4, UBE3C, URI1
